Organism: Homo sapiens
Source: Enrichr library LINCS L1000 Chem Pert
Set type: genes differentially expressed after treatment with a drug or compound
Resource: https://clue.io/

Up-regulated or higher (53):
- MNAT1 (MNAT1 component of CDK activating kinase)
- ANP32A (acidic nuclear phosphoprotein 32 family member A)
- ACTL7B (actin like 7B)
- MAIP1 (matrix AAA peptidase interacting protein 1)
- HMGA2 (high mobility group AT-hook 2)
- DHRS7 (dehydrogenase/reductase 7)
- FGFR4 (fibroblast growth factor receptor 4)
- COL8A2 (collagen type VIII alpha 2 chain)
- CCL25 (C-C motif chemokine ligand 25)
- DHRS2 (dehydrogenase/reductase 2)
- ASRGL1 (asparaginase and isoaspartyl peptidase 1)
- ATXN10 (ataxin 10)
- HADH (hydroxyacyl-CoA dehydrogenase)
- SLC30A10 (solute carrier family 30 member 10)
- BSPRY (B-box and SPRY domain containing)
- PTK2B (protein tyrosine kinase 2 beta)
- RIMS2 (regulating synaptic membrane exocytosis 2)
- KIF5C (kinesin family member 5C)
- RBM15B (RNA binding motif protein 15B)
- CDH3 (cadherin 3)
- NOTCH1 (notch receptor 1)
- HSD17B11 (hydroxysteroid 17-beta dehydrogenase 11)
- PHGDH (phosphoglycerate dehydrogenase)
- SLC29A1 (solute carrier family 29 member 1 (Augustine blood group))
- ADH5 (alcohol dehydrogenase 5 (class III), chi polypeptide)
- FBXL12 (F-box and leucine rich repeat protein 12)
- CROCC (ciliary rootlet coiled-coil, rootletin)
- IGHM (immunoglobulin heavy constant mu)
- TCERG1 (transcription elongation regulator 1)
- SLC35A1 (solute carrier family 35 member A1)
- FDFT1 (farnesyl-diphosphate farnesyltransferase 1)
- PRR7 (proline rich 7, synaptic)
- GCLC (glutamate-cysteine ligase catalytic subunit)
- PLXNB1 (plexin B1)
- UBQLN2 (ubiquilin 2)
- ZNF586 (zinc finger protein 586)
- EBNA1BP2 (EBNA1 binding protein 2)
- DYNLT1 (dynein light chain Tctex-type 1)
- CDC45 (cell division cycle 45)
- P4HTM (prolyl 4-hydroxylase, transmembrane)
- CA14 (carbonic anhydrase 14)
- SPINK2 (serine peptidase inhibitor Kazal type 2)
- CLEC4A (C-type lectin domain family 4 member A)
- RAC2 (Rac family small GTPase 2)
- CCL18 (C-C motif chemokine ligand 18)
- EPB41L2 (erythrocyte membrane protein band 4.1 like 2)
- ATPAF2 (ATP synthase mitochondrial F1 complex assembly factor 2)
- JUN (Jun proto-oncogene, AP-1 transcription factor subunit)
- SLC38A6 (solute carrier family 38 member 6)
- C5 (complement C5)
- XPNPEP1 (X-prolyl aminopeptidase 1)
- DCTN5 (dynactin subunit 5)
- HSP90B1 (heat shock protein 90 beta family member 1)

Down-regulated or lower (37):
- ABHD2 (abhydrolase domain containing 2, acylglycerol lipase)
- ADAMTS6 (ADAM metallopeptidase with thrombospondin type 1 motif 6)
- AHNAK (AHNAK nucleoprotein)
- AKAP17A (A-kinase anchoring protein 17A)
- ALDH6A1 (aldehyde dehydrogenase 6 family member A1)
- AMDHD2 (amidohydrolase domain containing 2)
- ASGR1 (asialoglycoprotein receptor 1)
- BMAL1 (basic helix-loop-helix ARNT like 1)
- BNIP3 (BCL2 interacting protein 3)
- CASC3 (CASC3 exon junction complex subunit)
- CCDC15 (coiled-coil domain containing 15)
- CD300A (CD300a molecule)
- COL10A1 (collagen type X alpha 1 chain)
- COPZ1 (coat protein complex I subunit zeta 1)
- DNAH6 (dynein axonemal heavy chain 6)
- DRD1 (dopamine receptor D1)
- EED (embryonic ectoderm development)
- EID1 (EP300 interacting inhibitor of differentiation 1)
- FOXG1 (forkhead box G1)
- GATA1 (GATA binding protein 1)
- GJD2 (gap junction protein delta 2)
- H2AC4 (H2A clustered histone 4)
- HESX1 (HESX homeobox 1)
- HLTF (helicase like transcription factor)
- IGF2R (insulin like growth factor 2 receptor)
- IL16 (interleukin 16)
- LINC00588 (long independently transcribed non-coding RNA 588)
- MTCL1 (microtubule crosslinking factor 1)
- NALF2 (NALCN channel auxiliary factor 2)
- NRXN2 (neurexin 2)
- PDE4DIP (phosphodiesterase 4D interacting protein)
- PGM1 (phosphoglucomutase 1)
- PHC1 (polyhomeotic homolog 1)
- PLEKHH3 (pleckstrin homology, MyTH4 and FERM domain containing H3)
- PPWD1 (peptidylprolyl isomerase domain and WD repeat containing 1)
- TUBB6 (tubulin beta 6 class V)
- XBP1 (X-box binding protein 1)

Set: CPC006 HCC515 6H-akt inhibitor iv-10.0
